# CPC006 HEPG2 6H-ku-0063794-10.0

Organism: Homo sapiens
Source: Enrichr library LINCS L1000 Chem Pert
Set type: genes differentially expressed after treatment with a drug or compound
Resource: https://clue.io/

Up-regulated or higher (67):
- ABHD5 (abhydrolase domain containing 5, lysophosphatidic acid acyltransferase)
- ABI2 (abl interactor 2)
- ACSBG1 (acyl-CoA synthetase bubblegum family member 1)
- ACSF2 (acyl-CoA synthetase family member 2)
- ADCYAP1 (adenylate cyclase activating polypeptide 1)
- ADSL (adenylosuccinate lyase)
- ALG12 (ALG12 alpha-1,6-mannosyltransferase)
- APPBP2 (amyloid beta precursor protein binding protein 2)
- ARHGAP25 (Rho GTPase activating protein 25)
- ARHGAP33 (Rho GTPase activating protein 33)
- ARMH3 (armadillo like helical domain containing 3)
- ASAP2 (ArfGAP with SH3 domain, ankyrin repeat and PH domain 2)
- ASF1B (anti-silencing function 1B histone chaperone)
- ASMT (acetylserotonin O-methyltransferase)
- ATP11A (ATPase phospholipid transporting 11A)
- ATP2C1 (ATPase secretory pathway Ca2+ transporting 1)
- ATP5PD (ATP synthase peripheral stalk subunit d)
- ATP6V0E2 (ATPase H+ transporting V0 subunit e2)
- ATXN7L1 (ataxin 7 like 1)
- B4GALT3 (beta-1,4-galactosyltransferase 3)
- BABAM2 (BRISC and BRCA1 A complex member 2)
- BET1 (Bet1 golgi vesicular membrane trafficking protein)
- CA14 (carbonic anhydrase 14)
- CA4 (carbonic anhydrase 4)
- CACNA1G (calcium voltage-gated channel subunit alpha1 G)
- CAPN1 (calpain 1)
- CAPN10 (calpain 10)
- CARMIL1 (capping protein regulator and myosin 1 linker 1)
- CDK1 (cyclin dependent kinase 1)
- CGREF1 (cell growth regulator with EF-hand domain 1)
- CHRNG (cholinergic receptor nicotinic gamma subunit)
- CLIP1 (CAP-Gly domain containing linker protein 1)
- COL1A1 (collagen type I alpha 1 chain)
- COMT (catechol-O-methyltransferase)
- COPZ2 (coat protein complex I subunit zeta 2)
- COQ8A (coenzyme Q8A)
- CRELD2 (CRELD disulfide isomerase 2)
- DENND1C (DENN domain containing 1C)
- DENR (density regulated re-initiation and release factor)
- EBP (EBP cholestenol delta-isomerase)
- ENTREP3 (endosomal transmembrane epsin interactor 3)
- FDFT1 (farnesyl-diphosphate farnesyltransferase 1)
- FRS2 (fibroblast growth factor receptor substrate 2)
- GLP2R (glucagon like peptide 2 receptor)
- GRIK1 (glutamate ionotropic receptor kainate type subunit 1)
- GRIN1 (glutamate ionotropic receptor NMDA type subunit 1)
- HBB (hemoglobin subunit beta)
- HCCS (holocytochrome c synthase)
- HDAC6 (histone deacetylase 6)
- IL22RA1 (interleukin 22 receptor subunit alpha 1)
- ITGBL1 (integrin subunit beta like 1)
- JADE2 (jade family PHD finger 2)
- JPT2 (Jupiter microtubule associated homolog 2)
- KIF5C (kinesin family member 5C)
- MCM3 (minichromosome maintenance complex component 3)
- MYO10 (myosin X)
- NOC2L (NOC2 like nucleolar associated transcriptional repressor)
- OXA1L (OXA1L mitochondrial inner membrane insertase)
- PKP3 (plakophilin 3)
- PRKAR1B (protein kinase cAMP-dependent type I regulatory subunit beta)
- RAC2 (Rac family small GTPase 2)
- REEP5 (receptor accessory protein 5)
- RPAP1 (RNA polymerase II associated protein 1)
- SLC39A8 (solute carrier family 39 member 8)
- SORBS3 (sorbin and SH3 domain containing 3)
- SRC (SRC proto-oncogene, non-receptor tyrosine kinase)
- UTP14A (UTP14A small subunit processome component)

Down-regulated or lower (48):
ABHD2, ACTL7A, ADH5, ARHGAP26, ASB4, ASRGL1, BCAT1, BDH2, BLNK, BLOC1S1, BRD3OS, BZW1, CABIN1, CACNA1I, CACNB2, CCND3, CNOT4, CPE, CYP2W1, DYNC1LI2, ERAL1, FLAD1, GNA15, GOLGB1, HLF,
HSPH1, IL16, IMPG1, ITSN1, L1CAM, LDAH, LONP2, LPGAT1, MARS1, NR0B1, NR0B2, NRSN2, NRTN, OR10J1, PDE4DIP, PHC1, PKLR, PPP2R5D, PRPF18, PTK2B, SMYD3, TOX4, TSPAN4
